# Acetylcholine

Organism: Homo sapiens
Source: Enrichr library LINCS L1000 Chem Pert Consensus Sigs
Set type: genes differentially expressed after treatment with a drug or compound
Resource: https://maayanlab.cloud/sigcom-lincs/#/Download

Up-regulated or higher (248):
MCAM, ATP1A1, KRT6A, WFDC1, IL13RA2, PADI2, CA12, CASP2, THBD, SLC75A1, CD177, GDF3, MAGEA12, AKAP17A, S100A7, TENT4A, CD37, SLC26A2, LAMB1, DCT, S100A9, BST2, SCGB1A1, SP110, NRN1,
RGCC, CALCA, FERMT1, PLS3, FBXO11, S100A8, CCR7, CAPN15, DKK1, MAMLD1, IPO13, A2M, STAP1, KRT14, MS4A12, GPC3, ADA, CA4, SMYD2, CST7, HAUS2, KAZN, TPSB2, S100B, WWC3,
LEFTY1, DNMT3A, CLIC4, IRF7, CD34, SUZ12, HPCAL1, IFI44L, TFF3, TENT5A, WDTC1, ASPA, SELENOP, PILRB, LAMP3, SFTPA2, TPSAB1, DKC1, HOXD1, LPL, OXA1L, S100A2, NOP56, ATP8B1, MARCKS,
KLK11, FST, OPN3, CALML3, IFI27, FBXW12, HOMER3, MOXD1, RFTN1, AQP8, SPRY4, SPATA20, ZNF395, CPA3, KRT5, TYRP1, ANKRD11, ZNF160, PAX5, CGA, COL4A3, SFTPC, CAPN3, CD22, MYBL1,
LMCD1, RNF167, PRTN3, RBBP7, SFTPB, TPM2, OAS3, NUP210, NRXN3, SFTPD, NOLC1, DTX4, TTC39A, CNPY3, DDX42, ZNF721, TNS3, PLCXD1, JAG1, MAGEA3, XRCC2, TREM1, NLRP2, PLP1, IFITM2,
SNX7, DLK1, LTBP1, ZMYND8, MKNK1, CCNA1, PGS1, EIF2S3, CACNA2D2, SELL, FASN, ACP6, CCDC86, SHB, DMD, SPRR1B, TMEM259, DNM1L, VCL, COL4A5, GPM6B, TMEM164, TIMP3, RPL10, AKAP1,
DNAJA3, PLAGL1, MS4A1, PFN2, ZNF611, NPIPB3, HEY1, LSP1, CDKN2A, NPIPA1, FUBP1, HPGD, TSPAN13, ADARB1, RFNG, ASCL1, SFN, IFITM1, IARS2, NVL, TKTL1, DIP2A, WNT5B, LOXL1, PGGHG,
ISG15, ACTA2, ATP1A2, PEG10, ITPKB, UBE2G2, PPIF, COL4A6, NR2F1, METRN, SIRT3, NRIP3, SCGB1D2, IL2RG, SNAI2, DSP, PTGDS, VAMP1, HMG20B, CHMP4A, NES, SDF2L1, TCF7, SPINK5, MLPH,
SCO2, ACOX2, CDH19, KHDRBS3, ANO1, POLR3G, ARHGEF18, CD19, MGP, IL17RB, ACTN4, COL15A1, SMYD3, ADORA2B, COL21A1, TPD52, STK10, LRRC37A3, CEACAM1, TRAF1, SPIB, IGSF3, DNMT3B, PNN, ADGRF5,
FUS, ARHGDIB, MX1, ERGIC2, MTUS1, CLCA2, NID2, CAPZB, PTPRZ1, FGFR3, LTF, B4GALT6, RET, BPI, STUB1, GPC4, DHRS2, MCTP2, COL6A1, IFIT1, FN1, POPDC3, SERPINB9

Down-regulated or lower (247):
MTMR6, MCUB, OAT, R3HDM2, HMOX1, MXRA7, REXO2, NPTN, SLC7A1, NR4A2, CLIP3, SDCBP, NFE2L2, MSLN, TEX10, PLCB1, DNAJC6, AASDHPPT, DPYD, SP3, RAB2A, CTSB, HSPA6, CXCL6, ITGB1BP1,
LCN2, S100A4, MAOA, RAP2B, SCN3A, EMP3, YES1, GPNMB, CYP2C8, RAI2, NNMT, C2, QPCT, SUCLG2, TMEM158, VNN1, ESR1, ABI1, MS4A6A, CD36, TOR4A, AQP3, KRT7, SIDT2, IRS2,
ACKR3, BASP1, CHAC1, TGIF1, UBE2D1, DCN, ZEB1, ARPP19, GBP2, PFKFB3, LMO2, RND3, GPX2, FGL2, ALDOB, HSPA13, GLRX, AFF1, EPN2, ANXA2, ACVR1B, PLBD1, PPM1D, CRY1, HOXA10,
HBP1, CAST, MANSC1, ATP6V0E2, ZFPM2, PDZK1IP1, PTGER3, PICALM, TLR4, MRFAP1L1, VOPP1, TPPP3, LY96, PRKACB, CYP2A6, DUSP1, GIMAP4, SORBS1, LPIN2, EVI2A, MINPP1, UCHL1, FOS, GC, SEC24A,
ABLIM1, SEC24B, PSAP, CDC42EP3, COL14A1, ID1, MFAP5, PLAAT4, SFRP4, CDK17, PPP2R1B, TNNT1, FBP1, CCR2, HTATIP2, HSD17B11, SORBS2, PIK3IP1, DUOX2, LAMTOR3, HSD17B6, PLA2G2A, WTAP, DNAJB9, DACH1,
CD55, IDH1, MAPK6, TTC33, CALHM2, CAPZA2, SLCO1B3, HERPUD1, ZNF140, RNF130, CAPG, TM4SF4, CLEC2B, MCTP1, DEFB1, MAFB, TSC22D2, SCG5, LZTFL1, CYP1B1, GRIA2, TMEM176B, FSD1, NDFIP1, GOLM1,
GALNT12, RNF103, ACSL1, TRIM8, FRMD4B, RTN4, PTS, SLC25A24, CHGB, CTSS, ASXL2, ALDH1A1, AKR1C1, IFRD2, WASHC4, VAT1, ARHGAP12, PENK, TM4SF1, PPP1R3C, CYBB, STMN4, SPG21, RTN3, CPS1,
GSN, PLSCR3, TUFT1, HSF2, FCGR2B, SORD, ADAMTS5, ATP2B1, ID4, TNFAIP8, TM9SF3, DCLK1, GASK1B, EFNB3, HMGCS2, AKR1B10, GNS, CD14, APLP2, RBM7, OSBPL8, GLUD1, GABARAPL1, SRPK2, ABL1,
RAB5A, TGM2, SCD, AKR1B1, LGALS4, SMAD4, CHI3L1, ASS1, ADH1C, BAD, CCNG2, ARHGEF3, NUPR1, DES, MICB, DIXDC1, ZMYM2, TXNDC9, CFH, ACTC1, NPAT, AKR1C3, PLPP3, RNF6, RTN1,
LBP, SMAD2, PRKAR2B, GSTO1, C1S, ELK3, SLC35D2, ATF1, SYT1, ARG2, WSB2, ARAP2, LACTB2, SEZ6L2, JMJD1C, ELF3, CYBRD1, CLCN3, C1R, ANXA5, CNN1, MXI1
